# Genes Down-Regulated In Expression In Cortex Of 7 Mon BACHD-deltaN17 HD Mice GSE64386

Organism: Homo sapiens
Source: Enrichr library HDSigDB Human 2021
Set type: gene signatures collected for Huntington's disease research
Resource: https://www.hdinhd.org/

Genes (188):
MYLK3, SEMA7A, CA11, INHBA, SCUBE1, TUBB2A, GUCY1A1, DOK3, LYNX1-SLURP2, RHOBTB2, PTPRVP, SYTL1, RASL10A, ARL2BP, CENPA, TUBB2B, NREP, BRINP1, CDK5RAP3, MICOS10-NBL1, PACSIN1, EVC2, MSMO1, NR1D1, TFRC,
VAMP1, TMEM132C, TMTC4, DMKN, ACVR1C, CARTPT, SLC1A2, GDPD5, RELN, CLEC11A, IL11RA, DDIT4L, ASIC1, TBC1D2, DGKZ, STRIP2, GNB1L, CAMK2A, AP1S1, NPY, FST, MXRA7, BDNF, SORBS2, GPR83,
GPR153, OTOP2, NOS1AP, CBR3, NRN1, SMAD3, PITPNM2, EPOR, SLC23A3, HHATL, CPLX2, OTOF, TMEM132D, MFGE8, CLK3, ZBTB18, LGI4, BBLN, CYP4F12, TNFRSF4, NPTXR, CADM3, DBP, SEMA4A, ZFPM1,
ECEL1, TYRO3, ERF, KCNK13, NET1, TSNAX, SRPK1, MAPK12, TCAP, ADORA1, AIFM3, LCAT, CAMKK2, LINGO2, EBNA1BP2, ATP2B2, PAK5, GPCPD1, BAALC, PDYN, WFS1, POP5, PPP1R9A, NPTX2, CCKBR,
NEU2, RGS7, FXYD5, GABRD, IER5L, NPY5R, PITPNA, KCNQ5, FAIM2, TMEM121B, PLXDC1, LYNX1, ENTPD2, SIPA1L1, RGS4, PLEKHA4, MSLNL, KCNH1, ATP1A2, OVGP1, ALOX12B, NBL1, VSNL1, NUPR1, PPP1R3C,
STARD4, PPME1, ZMYND8, CHRM3, KCNIP3, INKA2, NGEF, RASL11B, DRD4, FJX1, EVA1A, CAVIN3, HSD11B1, TMEM25, EPOP, PPP1R1A, SORCS3, SDF4, ADAM23, ACTA1, MAPK6, CRHBP, DCLK1, PRADC1, CYP4F3,
ARHGEF25, CYP4F11, CXCL14, TENM4, CORO1A, HKDC1, SARS1, INF2, MAPK4, ARPP21, CCNG1, SPTB, PRRT3, SCN4B, TLCD1, GANC, PPP1R1B, STARD8, LDHD, PLEKHA2, PAQR7, GLT8D2, LINGO1, NRGN, SERTM1,
CDH12, DYNLRB2, KCNJ9, TNNC1, OLFM1, CSNK1G2, PDP1, KCNH5, TTYH1, MTPN, CYP4F2, STAC2, HAPLN4

Study: GSE64386
